Gene set: LJP009 HEPG2 24H-KIN001-220-10
Species: Homo sapiens
Database: Enrichr library LINCS L1000 Chem Pert
Set type: genes differentially expressed after treatment with a drug or compound
Resource: https://clue.io/

Up-regulated or higher (63):
ADAMTS1, AKR1C1, AKR1C2, AKR1C3, ALCAM, ALDOC, ASNS, ATF4, BCL6, BHLHE41, CCDC92, CCNG2, CITED2, CTSD, DDIT4, DIPK1A, DRAM1, EDEM1, EGR1, FOLR1, G6PD, GGT1, GSDME, KRT7, KYNU,
LIMCH1, LRP10, ME1, MTHFD2, MYO6, NDNF, NKX3-1, NQO1, NR3C1, PAEP, PCK2, PDZK1IP1, PHGDH, PIP, PLAAT3, PQBP1, PTN, RAB11FIP1, RBP4, RBPMS, RIN2, SAT1, SC5D, SCNN1A, SERINC1,
SERPINA1, SGK1, SLC12A8, SLC7A11, SQSTM1, STC2, STK26, TCTA, TXNRD1, UGDH, VGLL4, VLDLR, ZNF91

Down-regulated or lower (53):
ACTR2, AGL, CAMK2N1, CAV1, CCL20, CCNA2, CD24, CDKN3, CHEK2, CNN3, COL1A1, COL1A2, COL3A1, DCN, DEFB1, DSCC1, EREG, FABP5, FUS, GGH, GINS1, HAT1, HMGB1, ID1, IFI6,
IGFBP2, IGFBP4, IGHM, IGKC, IGKV1-5, IGKV4-1, IGL, IGLJ3, KRT13, LTBP1, MAGEA3, MAGEA6, MELK, MGP, MYCBP, NETO2, NREP, PCP4, POLE2, PRAME, S100A4, SDHB, SLC16A1, SPRR1A, SRM,
SRSF7, TMPO, YKT6
